Organism: Homo sapiens
Source: Harmonizome dataset Tahoe Therapeutics Tahoe 100M Perturbation Atlas
Set type: drug perturbation
Association: gene-drug perturbation associations by differential expression of gene following drug perturbation
Measurement: gene expression by RNA-seq

Increased expression (100):
COL6A3 HOOK2 MYH9 TGFBI LOXL2 AKAP9 OGA KCNMA1 RABGEF1 ZC3HAV1 DSCAM HSPA5 COPA COG5 JARID2 SEC24D SOD2 NRXN3 COG6 ARRDC3 SND1 HYCC1 PDLIM5 ANXA5 HIVEP2
CDH13 SPAG9 FNDC3B AVL9 CANX AP3B1 HDLBP ELL2 RND3 SEC31A NAMPT HNRNPC AFF4 WDFY3 SUCO FNIP1 COL5A1 TPM3 MICAL2 PLEC NDRG1 COPB1 AHNAK P4HA1 HIP1
FLNA SRP54 GFPT1 SAMD4A NFE2L1 TPST1 SEC24A CTNNA1 BDP1 LRRFIP1 TRA2A SLC2A1 COL1A2 HUWE1 HELZ RAB8B GLS2 PCBP2 SPTBN1 POLR2A MARCHF6 CLINT1 COL6A1 SKIC3 ASCC3
ANKIB1 FOXJ3 PTPN12 KANSL1 FAM13A ERO1A ZSWIM6 IQGAP1 PDXDC1 ANKHD1 MBNL2 STAT3 HAPSTR1 DIDO1 XPO1 KMT2E SPTAN1 TENT5A YTHDC1 CALR SNX13 SLC16A1 PTBP2 COL5A2 MMAB

Decreased expression (100):
GAPDH MT2A VIM TMSB10 PTMA FTL HLA-B MT1X B2M POTEF TMEM158 S100A9 SERPINE2 ENO1 SERPINE1 RPS8 RPS6 RPLP1 HSP90AA1 IGFBP3 COL1A1 RPS19 NUCKS1 RPLP2 RACK1
RPL37A RPL35A S100A6 H3-3B RPS24 RPL28 STC1 LGALS1 MARCKS RPL11 TIMP3 PTN TPT1 MAP1B ACTG1 PFN1 CCNI RPL15 RPL23 HLA-A CD44 RPL34 RPL5 PABPC1 RPS5
IGFBP7 TPI1 NAP1L1 PSMA7 PGK1 FLOT1 CBX3 P4HA2 RPL26 EGR1 ZMYND8 RPL12 RPL19 PRSS23 RPL37 EIF1 LMNA SEPTIN7 RPS23 PLOD2 RPS14 YWHAB TIMP1 RPS27A SEC61G
RPS12 YBX1 RPL7 RPS21 FN1 TUBB IL6 RPL8 HSPD1 HMGB1 FRMD4A RPS13 RPL31 RPS11 CKAP4 TM4SF1 NAV2 SLC38A2 LDHA RPL32 TUBA1B UBC ANLN HLA-C SPARC

Gene set: Cinacalcet_SW 1088
Cinacalcet perturbation in SW 1088 cell line (Tahoe Therapeutics)
